Organism: Homo sapiens
Source: Harmonizome dataset Tahoe Therapeutics Tahoe 100M Perturbation Atlas
Set type: drug perturbation
Association: gene-drug perturbation associations by differential expression of gene following drug perturbation
Measurement: gene expression by RNA-seq

Increased expression (100):
AKAP12, ENO1, SERPINE1, DDIT4, RNF213, PLOD2, SPTBN1, TF, ERRFI1, DSPP, STAT1, MYH9, LRRFIP1, NEDD9, CP, ASPH, IFI6, TRIO, MAML2, TIMP1, SDC4, KRT8, KDM3A, NKD1, FRMD5,
PARP14, FERMT1, GRB10, PDGFB, NPM1, EIF3A, PTTG1IP, DDX5, B2M, BZW1, PITPNC1, HLA-E, RERE, SQSTM1, KYNU, UBC, PSD3, IFI27, TCIM, LAMA4, TPM4, SAMD4A, CTSB, ATP1B1, PGK1,
AFDN, PEG3, CAPZB, MYL6, GPAM, DHRS3, BMPR2, FN1, DNAJB1, WNK1, CCL20, SIPA1L1, SP100, HSP90B1, NPAS2, HSPA1A, MSI2, HNRNPA2B1, GK, RPL4, OAS3, DYNC1H1, SOD2, MACF1, EEF1A1,
RASA2, SORL1, MXI1, SEC14L1, TIAM2, NAMPT, KRT23, RAB6A, S100A6, IFITM1, PDE4D, EIF4A2, WSB1, WDR45B, TMEM181, RNF149, SLK, IGFBP1, DIP2B, OSBPL10, YWHAE, ANKLE2, APP, KRT19, GDF15

Decreased expression (100):
- IGF2 (insulin like growth factor 2)
- SERPINA1 (serpin family A member 1)
- PLCB1 (phospholipase C beta 1)
- APOA2 (apolipoprotein A2)
- SLC38A2 (solute carrier family 38 member 2)
- RPS6 (ribosomal protein S6)
- MAGI2 (membrane associated guanylate kinase, WW and PDZ domain containing 2)
- C3 (complement C3)
- MAN1A1 (mannosidase alpha class 1A member 1)
- FTL (ferritin light chain)
- HMGA1 (high mobility group AT-hook 1)
- RPL11 (ribosomal protein L11)
- EGR1 (early growth response 1)
- PABPC1 (poly(A) binding protein cytoplasmic 1)
- RPL37A (ribosomal protein L37a)
- DENND4A (DENN domain containing 4A)
- GBE1 (1,4-alpha-glucan branching enzyme 1)
- RPLP1 (ribosomal protein lateral stalk subunit P1)
- ITGA2 (integrin subunit alpha 2)
- PLIN2 (perilipin 2)
- HSP90AA1 (heat shock protein 90 alpha family class A member 1)
- RPL19 (ribosomal protein L19)
- GAPDH (glyceraldehyde-3-phosphate dehydrogenase)
- ITIH2 (inter-alpha-trypsin inhibitor heavy chain 2)
- RPL32 (ribosomal protein L32)
- RPS13 (ribosomal protein S13)
- HSPD1 (heat shock protein family D (Hsp60) member 1)
- RPS19 (ribosomal protein S19)
- PTPRM (protein tyrosine phosphatase receptor type M)
- PHF3 (PHD finger protein 3)
- EIF1 (eukaryotic translation initiation factor 1)
- LCOR (ligand dependent nuclear receptor corepressor)
- MBNL1 (muscleblind like splicing regulator 1)
- PFN1 (profilin 1)
- APOB (apolipoprotein B)
- SERPINA3 (serpin family A member 3)
- RALGAPA2 (Ral GTPase activating protein catalytic subunit alpha 2)
- WWTR1 (WW domain containing transcription regulator 1)
- GMDS (GDP-mannose 4,6-dehydratase)
- MT2A (metallothionein 2A)
- RPS23 (ribosomal protein S23)
- RPL9 (ribosomal protein L9)
- RPS10 (ribosomal protein S10)
- EPAS1 (endothelial PAS domain protein 1)
- ARIH1 (ariadne RBR E3 ubiquitin protein ligase 1)
- SESTD1 (SEC14 and spectrin domain containing 1)
- TNFSF14 (TNF superfamily member 14)
- PHLDA1 (pleckstrin homology like domain family A member 1)
- SNTB1 (syntrophin beta 1)
- PARD3 (par-3 family cell polarity regulator)
- ELL2 (elongation factor for RNA polymerase II 2)
- MBNL2 (muscleblind like splicing regulator 2)
- UGP2 (UDP-glucose pyrophosphorylase 2)
- RPS16 (ribosomal protein S16)
- STK17A (serine/threonine kinase 17a)
- RPS12 (ribosomal protein S12)
- RTN4 (reticulon 4)
- HSP90AB1 (heat shock protein 90 alpha family class B member 1)
- VEGFA (vascular endothelial growth factor A)
- PRRC2C (proline rich coiled-coil 2C)
- N4BP2L2 (NEDD4 binding protein 2 like 2)
- RPS8 (ribosomal protein S8)
- RPL34 (ribosomal protein L34)
- CRIM1 (cysteine rich transmembrane BMP regulator 1)
- DLC1 (DLC1 Rho GTPase activating protein)
- BCL2L1 (BCL2 like 1)
- VPS13B (vacuolar protein sorting 13 homolog B)
- RPL26 (ribosomal protein L26)
- LYZ (lysozyme)
- IMMP2L (inner mitochondrial membrane peptidase subunit 2)
- SHOC2 (SHOC2 leucine rich repeat scaffold protein)
- EHBP1 (EH domain binding protein 1)
- MAP4K3 (mitogen-activated protein kinase kinase kinase kinase 3)
- DSTN (destrin, actin depolymerizing factor)
- RPL8 (ribosomal protein L8)
- P4HA1 (prolyl 4-hydroxylase subunit alpha 1)
- TRAM1 (translocation associated membrane protein 1)
- CPEB4 (cytoplasmic polyadenylation element binding protein 4)
- CNKSR3 (CNKSR family member 3)
- TAX1BP1 (Tax1 binding protein 1)
- RPS21 (ribosomal protein S21)
- SLC41A2 (solute carrier family 41 member 2)
- A2M (alpha-2-macroglobulin)
- PTCHD4 (patched domain containing 4)
- SRSF11 (serine and arginine rich splicing factor 11)
- RNASEH2A (ribonuclease H2 subunit A)
- FOXP1 (forkhead box P1)
- EPS8 (EGFR pathway substrate 8, signaling adaptor)
- RPS24 (ribosomal protein S24)
- APOH (apolipoprotein H)
- GPHN (gephyrin)
- MED13L (mediator complex subunit 13L)
- RPL35A (ribosomal protein L35a)
- BPIFB2 (BPI fold containing family B member 2)
- ZNF451 (zinc finger protein 451)
- NR3C1 (nuclear receptor subfamily 3 group C member 1)
- ITGB5 (integrin subunit beta 5)
- UTRN (utrophin)
- EIF5B (eukaryotic translation initiation factor 5B)
- GCLC (glutamate-cysteine ligase catalytic subunit)

Gene list: LJI308_HepG2/C3A
LJI308 perturbation in HepG2/C3A cell line (Tahoe Therapeutics)
